Organism: Homo sapiens
Source: Harmonizome dataset NIBR DRUG-seq U2OS MoA Box Gene Expression Profiles
Set type: drug perturbation
Association: gene-drug perturbation associations by differential expression of gene following drug perturbation
Measurement: gene expression by RNA-seq

Increased expression (94):
KRT81 UPP1 EIF4EBP1 FAU SNRPD2 ELOB ECI1 APRT INSL4 PSMB3 TRMT112 FES DPM3 ID3 DDIT4 BEX2 RPL19 AKR1A1 TUBG1 ATP5IF1 IL18 GADD45GIP1 SAA2 SSR4 FDXR
CDPF1 NDUFB11 ANAPC16 TMEM147 NNMT ETFB FST PYCR1 PSMA7 ATF4 TSTD1 RPS7 NT5C PCBD1 RPL31 UQCC3 TMEM134 NDUFS8 NUPR1 PSME2 RPS18 PSMA5 TRIB3 SNU13 BLVRB
FAM174C SDC4 HINT2 FAHD2B SNAPC1 FAHD2A RPLP2 POLR2G C11orf24 LAMTOR2 AVPI1 YDJC BUD31 PCK2 TMEM71 RPS5 SLC1A5 COX6A1 BAX NDUFB6 MT1E MRPS21 SLC38A1 ZNF593 PAGE2B
MRPL13 EXOSC4 PTGES3L-AARSD1 NAXE MRPL55 PHGDH TXNL4A RPS25 RAB32 RPL4 PEX39 MRPL41 THEM6 CSNK1E GADD45A RACK1 PSMB4 PDRG1 RNASEH2A

Decreased expression (138):
GSN, REXO2, AP1M2, KRT75, PDXK, S100A2, TMSB4X, MAB21L4, CXCL14, JPT1, EDN2, KRT17, CLU, SLC12A7, POTEF, LIMS2, TNNI3, COL1A1, PDLIM1, HSD17B4, SYNPO, GADD45B, CENPM, TNNT1, KLK6,
CALB2, RRM2, WNT11, MYH9, ESYT1, C6orf15, SCARB1, DDAH2, BIRC7, FRMD6, MMP2, MFAP2, CAVIN1, FOLR2, CALM2, MARCKSL1, SCX, VPS72, PPP2R1A, LOXL1, CGB8, DNAJC1, CALR, TPM1, SPARC,
HRNR, TFDP1, TMEM98, ANXA6, P4HA2, GSTM4, STEAP3, FRMD5, VPS51, TUBA4A, USP5, MAGED1, LOXL4, RBM3, ARL4C, NAP1L4, CSTB, RARA, TGFBI, RNF187, ACTG1, MAGED4B, DTX2, RARRES2, ENO1,
TAFA5, CCDC167, DHCR7, PHF19, CLDN4, MAP4K4, CNN3, HSPB1, ASAH1, KRT14, HDLBP, TAGLN, RAB26, HPS4, PDLIM2, OS9, EEF1A2, EPHB2, PLEKHG3, SFTPA2, MAF, TPST2, CRABP2, PCBP1, GLS2,
THY1, CREB3L1, RRBP1, ARHGEF40, HNRNPD, CLTA, RGL2, LMCD1, SOCS1, RAB7B, SPSB1, PPP1R18, FIBCD1, SUN2, SLC2A1, SLC33A2, HS6ST1, PLPP4, SOX9, OSBPL10, OGFOD3, SEPTIN5, ARF1, AVL9, TSPAN5,
PCYT2, ALDH1L1, SSR2, CLIC3, LOC112694756, DNAJB2, HNRNPA1, TEAD2, C5orf46, TUBB, LFNG, SLAIN2, FDFT1

Gene set: CA-63-LW25_10uM
Dose=10uM, 4-(3-Fluoro-4-methoxyphenyl)-5,16-diazatetracyclo[8.6.0.02,7.011,15]hexadeca-1(10),2,4,6,8,11(15)-hexaen-12-one, TNF-alpha Release Inhibitors;MAPKAP-K2 (MK2) Inhibitors targeting MAPKAPK2 (Novartis, 25066619)
Link: https://pubchem.ncbi.nlm.nih.gov/compound/25066619
